Set: Selinexor _RPMI-7951
Species: Homo sapiens
Database: Harmonizome dataset Tahoe Therapeutics Tahoe 100M Perturbation Atlas
Description: Selinexor perturbation in RPMI-7951 cell line (Tahoe Therapeutics)
Set type: drug perturbation
Association: gene-drug perturbation associations by differential expression of gene following drug perturbation
Measurement: gene expression by RNA-seq

Increased expression (100):
JARID2, FAT1, TIMP3, PCLO, XPO1, HMGA2, ITPR1, INPP4B, RNF150, SAMD4A, EXT1, SMAD3, KCNMA1, LYST, PALM2AKAP2, HIVEP2, MAGI2, OGT, PCCA, KLF7, STK32A, SVIL, GNG2, GPCPD1, HDAC9,
DENND4C, RAD54L2, NPAS2, SSH2, PDZRN3, NCOA3, FHIT, STAT3, SLC5A3, EML5, ETS1, CSNK1G1, SEPTIN9, PPP4R4, NAV2, ARRDC3, DMXL1, TNNC1, NGFR, UST, AOPEP, TAB3, YEATS2, IGFBP5, DOCK6,
PHC3, SS18L1, ANKRD33B, GPHN, HSPA8, SLC16A6, ZC3H12C, COL4A1, ZNF609, VPS41, CTNNB1, ELF2, LOC102724023, LHFPL2, TNKS2, SKAP2, MSR1, SUMF1, TNFRSF10B, TNFAIP3, AP1S3, SACS, OGA, CAVIN1, VCPIP1,
NR4A2, GALNT2, SSH1, CBFB, AVL9, SEMA3C, IGF2R, PLCG1, ZC3H12B, ENOSF1, PPME1, PRTG, LIMD1, APP, SPRED1, ZNF91, COL5A1, STARD9, WWTR1, ITPKB, IGF2, ANXA1, DCP1A, HPS3, CAMK2D

Decreased expression (100):
FN1, VIM, HSPA5, TMSB10, B2M, PSD3, SERPINE1, HLA-B, GAPDH, NDRG1, TFPI2, CXCL8, COL6A2, COL1A1, GBE1, MT2A, NAV1, FNDC3B, ASPH, COL6A1, GOLGA4, HNRNPA2B1, SPARC, PDE4D, FTL,
FRMD4A, SP100, TPT1, TOP1, POTEF, VCL, GLIS3, IL1B, AGAP1, CEMIP, RPLP1, RAD51B, ZC3HAV1, ADAMTS6, IFI16, GFPT1, TMEM178B, ZEB1, RAB7A, GARS1, COL1A2, ANKRD12, LRRFIP1, PGK1, ZFP36L1,
PDLIM5, ZSWIM6, STAT1, ZFAND3, TENT5A, BNIP3L, HIVEP3, EIF5B, PRRC2C, RAB2A, MCTP2, RPS8, RBMS3, SPOCK1, P4HB, HDLBP, RPS12, SLIT2, RALY, HSP90AA1, RPS6, KDM4B, DNAJC3, RPS19, HM13,
H1-0, WNT5A, RPL23, PDIA3, IFI44, SEC24D, RRBP1, GRB10, ROBO1, PKM, IQCJ-SCHIP1, STAU1, TPM1, PGM3, CDH13, GOLGB1, BBX, N4BP2L2, INHBA, TMEM263, ASCC3, MORF4L2, HLA-A, MAP4K4, IFIT2
